Organism: Homo sapiens
Source: Enrichr library LINCS L1000 Chem Pert Consensus Sigs
Set type: genes differentially expressed after treatment with a drug or compound
Resource: https://maayanlab.cloud/sigcom-lincs/#/Download

Up-regulated or higher (244):
OAT, NREP, SPATS2L, CAPRIN1, DTX4, GZMA, PAIP2B, PGAM1, GCHFR, APOBEC3G, SFXN3, PLCB4, YME1L1, ME2, TMSB15A, AGT, GSTP1, GABARAPL1, PARM1, STEAP1, MAF, CHMP4A, TNFSF14, CCL4, LAP3,
IRF8, TPPP3, CITED2, SAMHD1, CCL5, CD2, GDI2, SNCA, NCOA4, COQ8A, MAMLD1, DCLRE1C, DNAJA1, FLNA, ASPN, EIF4A3, SLC25A28, EGR2, GATA6, PROM1, NKG7, TSPAN8, FLT3, FZD4, IDO1,
CFB, PAPSS2, PFKL, ATP5F1B, CCNG1, CHRDL1, STARD7, DDX3Y, NLK, SEPHS1, VCAM1, GRK2, GCH1, RBP1, PBX3, SNRPB, COL4A3, HLA-F, MTPAP, RPS6KA5, RBM34, ENO1, CPB1, RPN2, MYB,
ILF2, CAPN2, UCHL1, LTBP3, NEK7, SFRP4, SLC25A12, KDM5D, TRIP6, PPM1H, EIF2S2, SERPINE2, CLDN10, FKBP11, SPRR1A, NUSAP1, G0S2, PRKCH, E2F2, SLC1A1, HSPA8, CDC123, RALB, ABCC4, STAR,
MN1, GALNT3, PITRM1, SLC35D2, PRKCB, PARP8, GNPTAB, ITGB7, TARP, PAK1, NAAA, COBLL1, TYRO3, STIMATE, ELN, COMP, HLA-DQA1, SIX2, GPX1, CCDC69, STATH, CDH2, ZNF232, FOSB, USP9Y,
ATP1B3, BTN3A2, TRIB2, PRKCQ, CTBP2, RBM47, HAT1, C2CD2, OBSL1, PTTG1IP, RPS4Y1, TIGAR, CSTB, ANXA6, CCT4, ATP10A, HSPA14, PFKP, RNF167, GTPBP8, EIF1AY, IFNG, PLOD2, IL17RB, RARRES2,
GAS1, CDKN1C, HSP90B1, CCPG1, NOP56, FXYD2, GOLM1, BST2, SSR2, UPF2, EIF5A, COG7, HS3ST1, TNFSF10, RAN, PRDX4, ATP5F1C, SPRR2B, INPP4B, G3BP1, ATF3, OPTN, FXYD6, TYMS, MAGED1,
SLC15A2, KBTBD11, ADO, ANXA5, RRAD, TDRD7, RNF130, DNMT3A, FOXC1, CTPS1, SPRR3, CLIC3, XCL1, WAC, MCOLN1, PDIA3, CCND2, S100A7, GNE, VLDLR, GZMB, SLC44A4, MGMT, SH3YL1, JAK2,
PCLAF, PHF10, SIRPA, PCNA, TCF21, KAZN, CES1, ALDH2, MTMR2, MCM6, NMI, CUL2, CEACAM6, SH3BP4, MXI1, RPL10, SLC47A1, SMARCA2, SORBS3, MEIS1, C7, MAP2K5, BPIFA1, WASHC4, ARG2,
NUDT4, NR2F2, BEX4, MYCN, GNAI1, GPC3, PPARG, EIF5B, HSP90AA1, AFF1, SLC4A4, EIF4A1, CCKBR, IL10RB, GPX3, EPHX1, BAD, AKAP7, NR4A2

Down-regulated or lower (247):
CXCL2, PTPRZ1, AMIGO2, TMEM100, OLFM4, ACTG2, EPS8, COL6A3, CIAO3, CYP51A1, FLNC, TCN1, KCNJ2, COXFA4, GPER1, ELOVL2, AKR1B10, MYLK, LGALS4, CAMK2N1, DLC1, SLC7A11, FBXO11, A2M, BCL3,
GRIA2, COL7A1, TRPS1, GJA1, SYNM, NID1, SPARCL1, TUBB2A, PLEKHM1, LSM5, COLEC12, KRT15, MAOA, PUF60, ITGB4, MMP3, MAB21L2, MMD, FASN, SRPX, MACF1, TENM1, ABCA1, FLG, MS4A1,
PLPPR4, CD163, SPINK4, SCGB2A2, TSPAN7, SCUBE2, LAMC1, PTP4A1, IL13RA2, CD14, MLPH, ENTPD1, MMP7, CXCL5, TMEM106B, GPM6B, TUBB2B, SPRY1, AHNAK2, ZNF217, KRT17, SNAI2, KCNMB1, HMGCS1, UGT2B15,
NAT1, CLCA1, TAC1, CLU, ARG1, SDC1, MRPS16, SLC38A1, WNT5A, ENPP2, SPINK1, SLC39A8, ABCG2, IGFBP2, VWF, IFITM3, LYPLA1, TM4SF4, FBN2, CHI3L1, LRRC17, CHI3L2, HEPH, F3, MUC2,
DCLK1, TM9SF3, TCF7, REG1B, KRT20, UGT2B17, NDUFV2, CXCL14, ATP2B1, CSF2RB, CLCN3, ERLIN2, MMP9, RGS13, WIF1, MID1, HOXC6, L1CAM, KRT2, SMC1A, SCRG1, SLIT2, ADAMDEC1, AKR7A3, SERPINB5,
CFD, RAB11A, COL1A2, PAX5, NTRK2, NEFM, S100A8, CCDC86, FGFBP1, AKR7A2, PLS3, C1S, KRT14, PLPP3, OSR2, PTGDS, SSX1, NNMT, TNC, LAMA3, F13A1, TRIM29, KRT1, CA12, CPS1,
S100P, KLF5, SNAP25, EMX2, PEG10, SCG2, MT1X, C3AR1, POLR2L, SUB1, ZFHX4, IGF2BP3, ABLIM1, ELOB, STC1, DMD, PLXDC1, TGFBR2, STAP1, HMG20B, S100A2, AGR2, EMP1, TMT1A, PSAT1,
ZNF586, SST, TXNIP, KLK5, KRT5, LOXL2, SPON2, PENK, PLAT, DEFA6, POLR2I, ABCC3, ALDH1A1, LCN2, RHOB, TMEM47, OLFML2A, LEF1, CEBPB, DKK1, ENOPH1, FTH1, GASK1B, IKBKE, AREG,
COL17A1, CAV1, MFAP3L, ESR1, SEMA3F, SLC26A3, SLC16A6, DDAH1, SRC, PNMA8A, SDC3, CLEC2B, TSPAN4, TFAP2C, TMEM158, TFF3, DEFA5, ASS1, SI, CHMP2A, MBOAT7, VSIG4, SERPINA1, FPR1, FAM107A,
SCNN1A, ITGA6, DLD, CHN1, C1QB, SRGN, QPCT, ERBIN, NAMPT, EVI2A, PCP4, UBE2H, PFN2, PRG2, ARPP19, MTUS1, FCGBP, C3, LMO3, TM4SF20, TP63, DHRS2

Gene set: Little-Len
